Organism: Homo sapiens
Source: Harmonizome dataset DeepCoverMOA Drug Mechanisms of Action
Set type: drug perturbation
Association: gene-small molecule associations by differential expression of gene following small molecule perturbation
Measurement: protein expression by mass spectrometry

High expression (100):
- ZSCAN32 (zinc finger and SCAN domain containing 32)
- CPLANE1 (ciliogenesis and planar polarity effector complex subunit 1)
- DYNC2I1 (dynein 2 intermediate chain 1)
- TTLL4 (tubulin tyrosine ligase like 4)
- KMT2B (lysine methyltransferase 2B)
- DSTYK (dual serine/threonine and tyrosine protein kinase)
- COL17A1 (collagen type XVII alpha 1 chain)
- NPHP3 (nephrocystin 3)
- KSR2 (kinase suppressor of ras 2)
- C7 (complement C7)
- KLF4 (KLF transcription factor 4)
- C9orf40 (chromosome 9 open reading frame 40)
- PICK1 (protein interacting with PRKCA 1)
- TAFAZZIN (tafazzin, phospholipid-lysophospholipid transacylase)
- SLC16A6 (solute carrier family 16 member 6)
- SMIM19 (small integral membrane protein 19)
- LNX2 (ligand of numb-protein X 2)
- FAM221A (family with sequence similarity 221 member A)
- ZHX2 (zinc fingers and homeoboxes 2)
- FGGY (FGGY carbohydrate kinase domain containing)
- KIAA1958 (KIAA1958)
- UPP1 (uridine phosphorylase 1)
- CNTRL (centriolin)
- UEVLD (UEV and lactate/malate dehyrogenase domains)
- E2F2 (E2F transcription factor 2)
- CNEP1R1 (CTD nuclear envelope phosphatase 1 regulatory subunit 1)
- LRP11 (LDL receptor related protein 11)
- PEG10 (paternally expressed 10)
- TPM4 (tropomyosin 4)
- STYK1 (STY kinase 1)
- ADCY10 (adenylate cyclase 10)
- TMEM200A (transmembrane protein 200A)
- ABHD4 (abhydrolase domain containing 4, N-acyl phospholipase B)
- OBSL1 (obscurin like cytoskeletal adaptor 1)
- CFAP54 (cilia and flagella associated protein 54)
- ELK4 (ETS transcription factor ELK4)
- TMEM179B (transmembrane protein 179B)
- GPCPD1 (glycerophosphocholine phosphodiesterase 1)
- ATF6B (activating transcription factor 6 beta)
- IFIT1 (interferon induced protein with tetratricopeptide repeats 1)
- FABP6 (fatty acid binding protein 6)
- CACNA2D2 (calcium voltage-gated channel auxiliary subunit alpha2delta 2)
- DHRS2 (dehydrogenase/reductase 2)
- VWA1 (von Willebrand factor A domain containing 1)
- BAK1 (BCL2 antagonist/killer 1)
- MEGF8 (multiple EGF like domains 8)
- SRD5A3 (steroid 5 alpha-reductase 3)
- GJC1 (gap junction protein gamma 1)
- ARL16 (ARF like GTPase 16)
- FKBP1A (FKBP prolyl isomerase 1A)
- SLC19A2 (solute carrier family 19 member 2)
- PCTP (phosphatidylcholine transfer protein)
- MROH6 (maestro heat like repeat family member 6)
- IGF1R (insulin like growth factor 1 receptor)
- DHRSX (dehydrogenase/reductase X-linked)
- MAP2 (microtubule associated protein 2)
- ZNF532 (zinc finger protein 532)
- COQ4 (coenzyme Q4)
- ATXN1L (ataxin 1 like)
- FUNDC1 (FUN14 domain containing 1)
- NIBAN1 (niban apoptosis regulator 1)
- LYSMD2 (LysM domain containing 2)
- ABTB1 (ankyrin repeat and BTB domain containing 1)
- ODC1 (ornithine decarboxylase 1)
- SNRPC (small nuclear ribonucleoprotein polypeptide C)
- SDSL (serine dehydratase like)
- DNAH6 (dynein axonemal heavy chain 6)
- TNFRSF1A (TNF receptor superfamily member 1A)
- MAP3K1 (mitogen-activated protein kinase kinase kinase 1)
- EVA1C (eva-1 homolog C)
- CREBZF (CREB/ATF bZIP transcription factor)
- MT2A (metallothionein 2A)
- SLC12A8 (solute carrier family 12 member 8)
- OTX1 (orthodenticle homeobox 1)
- ZNF446 (zinc finger protein 446)
- TM7SF2 (transmembrane 7 superfamily member 2)
- CCDC77 (coiled-coil domain containing 77)
- SQSTM1 (sequestosome 1)
- SGCB (sarcoglycan beta)
- TRPM4 (transient receptor potential cation channel subfamily M member 4)
- FAM53B (family with sequence similarity 53 member B)
- NAA38 (N-alpha-acetyltransferase 38, NatC auxiliary subunit)
- ACVR2A (activin A receptor type 2A)
- RGN (regucalcin)
- TMEM39B (transmembrane protein 39B)
- ESYT2 (extended synaptotagmin 2)
- SLC44A2 (solute carrier family 44 member 2 (CTL2 blood group))
- C6orf47 (chromosome 6 open reading frame 47)
- ZNF100 (zinc finger protein 100)
- SHROOM1 (shroom family member 1)
- BDH2 (3-hydroxybutyrate dehydrogenase 2)
- PPP1R26 (protein phosphatase 1 regulatory subunit 26)
- DUSP6 (dual specificity phosphatase 6)
- NR4A2 (nuclear receptor subfamily 4 group A member 2)
- PRG4 (proteoglycan 4)
- UCHL5 (ubiquitin C-terminal hydrolase L5)
- NOVA1 (NOVA alternative splicing regulator 1)
- SLC67A1 (solute carrier family 67 member 1)
- SARDH (sarcosine dehydrogenase)
- M1AP (meiosis 1 associated protein)

Low expression (100):
COL11A1, ZEB1, INPP5E, COL6A3, SLC38A2, PLEKHG2, SGSM1, CPA4, ZKSCAN3, PAQR7, PLPP3, TACSTD2, JAK3, SOCS7, CCDC91, DEPDC1, SYTL3, MICA, AGAP2, FURIN, GPATCH2L, CRIM1, FBXO17, UBTD1, TMEM177,
QTMAN, HMCN1, KDM5B, LDLR, ENC1, GPBP1, BCAR3, TTC9, CCN1, MT-ND4, HEMK1, NFAT5, SH3YL1, VPS37C, PIK3C2B, ERVK3-1, COX7A2, SIVA1, AKAP12, CMC4, PTRHD1, BCAR1, CRPPA, APOBEC3B, RXYLT1,
RBAK, SPRTN, ZFP36, PRDM15, BEND7, F3, VSIR, PDCD7, FBXO31, PGK2, ZNF57, TBC1D14, PAH, PRXL2C, XTBD1, SHANK2, ENO1, TMEM242, HACE1, PDP2, FEM1C, TEX15, VCAN, SULF2, GLS,
COL14A1, HMGCR, VMA21, SET, CEP55, ATP9A, TET1, FYN, SMAD3, TCHP, PVR, PKM, LYPLA2, THUMPD2, CINP, DPH7, FAM89A, DUSP5, AXL, FOXM1, PLEKHG5, RAB28, ALG13, ANTXR1, DNM1

Gene set: BMS-911543
Link: https://pubchem.ncbi.nlm.nih.gov/compound/50922691
